Clobetasol propionate_NCI-H23
Homo sapiens, Harmonizome dataset Tahoe Therapeutics Tahoe 100M Perturbation Atlas

Clobetasol propionate perturbation in NCI-H23 cell line (Tahoe Therapeutics)

Set type: drug perturbation
Association: gene-drug perturbation associations by differential expression of gene following drug perturbation
Measurement: gene expression by RNA-seq

Increased expression (100):
- ELL2 (elongation factor for RNA polymerase II 2)
- AKAP12 (A-kinase anchoring protein 12)
- PDE4D (phosphodiesterase 4D)
- PTPRN2 (protein tyrosine phosphatase receptor type N2)
- MCL1 (MCL1 apoptosis regulator, BCL2 family member)
- KPNA4 (karyopherin subunit alpha 4)
- HNRNPA2B1 (heterogeneous nuclear ribonucleoprotein A2/B1)
- HSP90B1 (heat shock protein 90 beta family member 1)
- TXNRD1 (thioredoxin reductase 1)
- NIPBL (NIPBL cohesin loading factor)
- HIVEP2 (HIVEP zinc finger 2)
- MDGA2 (MAM domain containing glycosylphosphatidylinositol anchor 2)
- EEF1A1 (eukaryotic translation elongation factor 1 alpha 1)
- SFPQ (splicing factor proline and glutamine rich)
- RBM39 (RNA binding motif protein 39)
- YBX3 (Y-box binding protein 3)
- OGA (O-GlcNAcase)
- WAC (WW domain containing adaptor with coiled-coil)
- SCD (stearoyl-CoA desaturase)
- PDE10A (phosphodiesterase 10A)
- ERRFI1 (ERBB receptor feedback inhibitor 1)
- AEBP2 (AE binding protein 2)
- ATP13A3 (ATPase 13A3)
- PSMD14 (proteasome 26S subunit, non-ATPase 14)
- HOMER1 (homer scaffold protein 1)
- WNK1 (WNK lysine deficient protein kinase 1)
- MAPK8 (mitogen-activated protein kinase 8)
- HSPA5 (heat shock protein family A (Hsp70) member 5)
- OGT (O-linked N-acetylglucosamine (GlcNAc) transferase)
- HSP90AB1 (heat shock protein 90 alpha family class B member 1)
- GPHN (gephyrin)
- SETX (senataxin)
- INTS6 (integrator complex subunit 6)
- GAPDH (glyceraldehyde-3-phosphate dehydrogenase)
- TPM3 (tropomyosin 3)
- AGAP1 (ArfGAP with GTPase domain, ankyrin repeat and PH domain 1)
- ZSWIM6 (zinc finger SWIM-type containing 6)
- DOCK5 (dedicator of cytokinesis 5)
- COPA (coat protein complex I subunit alpha)
- JMJD1C (jumonji domain containing 1C)
- EIF4G2 (eukaryotic translation initiation factor 4 gamma 2)
- PDLIM5 (PDZ and LIM domain 5)
- CUL3 (cullin 3)
- GFPT1 (glutamine--fructose-6-phosphate transaminase 1)
- RSRC2 (arginine and serine rich coiled-coil 2)
- CNOT1 (CCR4-NOT transcription complex subunit 1)
- SPAG9 (sperm associated antigen 9)
- SLC38A2 (solute carrier family 38 member 2)
- BRD2 (bromodomain containing 2)
- ATP2A2 (ATPase sarcoplasmic/endoplasmic reticulum Ca2+ transporting 2)
- NCAPG2 (non-SMC condensin II complex subunit G2)
- RAB1A (RAB1A, member RAS oncogene family)
- TANC2 (tetratricopeptide repeat, ankyrin repeat and coiled-coil containing 2)
- GSK3B (glycogen synthase kinase 3 beta)
- ADAM17 (ADAM metallopeptidase domain 17)
- CLTC (clathrin heavy chain)
- WWOX (WW domain containing oxidoreductase)
- SNAP25 (synaptosome associated protein 25)
- DDIT3 (DNA damage inducible transcript 3)
- DNAJC5 (DnaJ heat shock protein family (Hsp40) member C5)
- PPP6R3 (protein phosphatase 6 regulatory subunit 3)
- SPRED2 (sprouty related EVH1 domain containing 2)
- GARS1 (glycyl-tRNA synthetase 1)
- SND1 (staphylococcal nuclease and tudor domain containing 1)
- GBE1 (1,4-alpha-glucan branching enzyme 1)
- RTN4 (reticulon 4)
- UBR4 (ubiquitin protein ligase E3 component n-recognin 4)
- PAFAH1B1 (platelet activating factor acetylhydrolase 1b regulatory subunit 1)
- ARFGEF3 (ARFGEF family member 3)
- FNDC3A (fibronectin type III domain containing 3A)
- PDE8A (phosphodiesterase 8A)
- PRELID2 (PRELI domain containing 2)
- ZZZ3 (zinc finger ZZ-type containing 3)
- BPNT2 (3'(2'), 5'-bisphosphate nucleotidase 2)
- ARIH1 (ariadne RBR E3 ubiquitin protein ligase 1)
- ERO1A (endoplasmic reticulum oxidoreductase 1 alpha)
- TMEM41B (transmembrane protein 41B)
- SPIRE1 (spire type actin nucleation factor 1)
- AGFG1 (ArfGAP with FG repeats 1)
- EIF3H (eukaryotic translation initiation factor 3 subunit H)
- HSPA9 (heat shock protein family A (Hsp70) member 9)
- UGGT1 (UDP-glucose glycoprotein glucosyltransferase 1)
- ANXA5 (annexin A5)
- XPOT (exportin for tRNA)
- TOP2B (DNA topoisomerase II beta)
- TEAD1 (TEA domain transcription factor 1)
- DNAJC10 (DnaJ heat shock protein family (Hsp40) member C10)
- ATAD2 (ATPase family AAA domain containing 2)
- DCAF8 (DDB1 and CUL4 associated factor 8)
- RUSC2 (RUN and SH3 domain containing 2)
- MAPK1IP1L (mitogen-activated protein kinase 1 interacting protein 1 like)
- LRPPRC (leucine rich pentatricopeptide repeat containing)
- BRD4 (bromodomain containing 4)
- VCP (valosin containing protein)
- CNOT4 (CCR4-NOT transcription complex subunit 4)
- DIDO1 (death inducer-obliterator 1)
- EFNA5 (ephrin A5)
- CRIM1 (cysteine rich transmembrane BMP regulator 1)
- CLIC4 (CLIC family member 4)
- MDM2 (MDM2 proto-oncogene)

Decreased expression (100):
- TMSB10 (thymosin beta 10)
- EML4 (EMAP like 4)
- SMAD3 (SMAD family member 3)
- PABPC1 (poly(A) binding protein cytoplasmic 1)
- TFPI2 (tissue factor pathway inhibitor 2)
- TPI1 (triosephosphate isomerase 1)
- EXOC4 (exocyst complex component 4)
- ERC1 (ELKS/RAB6-interacting/CAST family member 1)
- BBX (BBX high mobility group box domain containing)
- WSB1 (WD repeat and SOCS box containing 1)
- NF1 (neurofibromin 1)
- CLIP1 (CAP-Gly domain containing linker protein 1)
- BASP1 (brain abundant membrane attached signal protein 1)
- PFN1 (profilin 1)
- TOP2A (DNA topoisomerase II alpha)
- MMP12 (matrix metallopeptidase 12)
- PTPRF (protein tyrosine phosphatase receptor type F)
- STAT1 (signal transducer and activator of transcription 1)
- PHLDB2 (pleckstrin homology like domain family B member 2)
- ZBTB20 (zinc finger and BTB domain containing 20)
- NCOA7 (nuclear receptor coactivator 7)
- MYL12B (myosin light chain 12B)
- RNF213 (ring finger protein 213)
- KCNMA1 (potassium calcium-activated channel subfamily M alpha 1)
- FTL (ferritin light chain)
- RERE (arginine-glutamic acid dipeptide repeats)
- NSUN6 (NOP2/Sun RNA methyltransferase 6)
- FCHSD2 (FCH and double SH3 domains 2)
- ATXN1 (ataxin 1)
- KCNQ5 (potassium voltage-gated channel subfamily Q member 5)
- EGFR (epidermal growth factor receptor)
- MYL12A (myosin light chain 12A)
- SBNO1 (strawberry notch homolog 1)
- EHBP1 (EH domain binding protein 1)
- NR6A1 (nuclear receptor subfamily 6 group A member 1)
- LATS2 (large tumor suppressor kinase 2)
- NTSR1 (neurotensin receptor 1)
- AFF3 (ALF transcription elongation factor 3)
- PTMA (prothymosin alpha)
- ACTR2 (actin related protein 2)
- SLC25A37 (solute carrier family 25 member 37)
- RAD51B (RAD51 paralog B)
- NUCKS1 (nuclear casein kinase and cyclin dependent kinase substrate 1)
- TBC1D5 (TBC1 domain family member 5)
- RPS3 (ribosomal protein S3)
- RPL32 (ribosomal protein L32)
- WASF2 (WASP family member 2)
- IGF2 (insulin like growth factor 2)
- MACF1 (microtubule actin crosslinking factor 1)
- CAP1 (cyclase associated actin cytoskeleton regulatory protein 1)
- ZMYND8 (zinc finger MYND-type containing 8)
- PHF20 (PHD finger protein 20)
- ANKRD28 (ankyrin repeat domain 28)
- RPS29 (ribosomal protein S29)
- EIF2AK2 (eukaryotic translation initiation factor 2 alpha kinase 2)
- ETV6 (ETS variant transcription factor 6)
- ZC3HAV1 (zinc finger CCCH-type containing, antiviral 1)
- THSD4 (thrombospondin type 1 domain containing 4)
- BCAS3 (BCAS3 microtubule associated cell migration factor)
- RYR3 (ryanodine receptor 3)
- TRIO (trio Rho guanine nucleotide exchange factor)
- CALM2 (calmodulin 2)
- CENPF (centromere protein F)
- SENP6 (SUMO specific peptidase 6)
- MAP3K20 (mitogen-activated protein kinase kinase kinase 20)
- KMT2A (lysine methyltransferase 2A)
- AHNAK (AHNAK nucleoprotein)
- SBF2 (SET binding factor 2)
- MT2A (metallothionein 2A)
- RPL35A (ribosomal protein L35a)
- CPNE8 (copine 8)
- GSTP1 (glutathione S-transferase pi 1)
- PATJ (PATJ crumbs cell polarity complex component)
- RPL36A (ribosomal protein L36a)
- RIGI (RNA sensor RIG-I)
- THOC2 (THO complex subunit 2)
- SINHCAF (SIN3-HDAC complex associated factor)
- MAP4 (microtubule associated protein 4)
- GNB1 (G protein subunit beta 1)
- ARID4B (AT-rich interaction domain 4B)
- MT1X (metallothionein 1X)
- RPS21 (ribosomal protein S21)
- SRGAP1 (SLIT-ROBO Rho GTPase activating protein 1)
- TRIM56 (tripartite motif containing 56)
- ZNF292 (zinc finger protein 292)
- BICD1 (BICD cargo adaptor 1)
- ADAR (adenosine deaminase RNA specific)
- RGS17 (regulator of G protein signaling 17)
- RPS27A (ribosomal protein S27a)
- CDK17 (cyclin dependent kinase 17)
- CAVIN1 (caveolae associated protein 1)
- RPL36 (ribosomal protein L36)
- DCAF7 (DDB1 and CUL4 associated factor 7)
- DHFR (dihydrofolate reductase)
- BRAF (B-Raf proto-oncogene, serine/threonine kinase)
- KHDRBS1 (KH RNA binding domain containing, signal transduction associated 1)
- TAGLN2 (transgelin 2)
- CBX3 (chromobox 3)
- RPL12 (ribosomal protein L12)
- PNPT1 (polyribonucleotide nucleotidyltransferase 1)
